# K562 ABT-737 1ΜM 24H

Organism: Homo sapiens
Source: Enrichr library Sciplex Drug Perturbation Signatures 2025
Set type: genes differentially expressed after treatment with a drug or compound
Resource: https://jaspar.elixir.no/

Up-regulated or higher (499):
NPEPPS UBE2D3 TIAM2 AFMID YWHAE PCSK6 MBNL1 DNTTIP2 SPC25 CNTN5 PCNT RPL15 PTP4A2 CCNY HPCAL1 MTDH UTP20 PRELID2 LIN52 DNAJC6 SLC4A2 UBE3A ASH2L GOSR1 BABAM2
SLC44A5 TRIP12 POGZ LMTK2 POLR3A PPP6R3 LIMS1 SFSWAP NKTR ACTG1 SLC2A1 NRDC SKA2 PDE7A CENPP KLHDC4 ZNF638 AMBRA1 ACTN4 TCEA1 EFTUD2 ZNF33A ADAM10 SMC4 PHIP
SORT1 ICAM2 ASPH ANXA4 STIM1 STK38 GDNF SRPK1 USPL1 AMMECR1 MACC1 GMPR ZZZ3 PDIA3 PCDH9 OSBPL8 PHC2 RTCB CREB3L1 FNBP1 DNAJC1 RPS13 ZFAND3 MED13 ESYT2
ALDH9A1 HILPDA SENP6 SZT2 AIG1 RAB3GAP2 TET3 ITGB5 RC3H1 CLIP1 SETD3 TAF1 USP14 MARK2 AKAP10 B3GALNT2 ARID2 PPIG RAB10 CDC42 ADAM17 OGA RCSD1 GPD2 PAAF1
MFSD2B HIPK3 AHI1 RNF138 CFH CR1L SERBP1 SNX3 MAX FBXW7 CPPED1 OSBP2 BBS9 RAPGEF1 TBC1D14 ADAR GART DCAF6 GNAQ PPA2 RSRC1 UBAC2 BCL2L13 CENPK JARID2
PDS5A SPTLC1 PCDHB16 RPF2 ITGA5 CRADD MACROD1 RCOR1 ZNF500 MYCBP2 PUS1 ATAD2B INO80D SLC12A9 PPP4R3B EIF2AK4 G3BP2 OPHN1 CDC73 PRIMPOL PPP1R12B CCDC142 IARS1 PFKFB3 NFE2L2
ZSWIM6 ZC4H2 DAND5 PREPL POFUT4 TMEM131 TUBA1B STXBP5 NAA50 WT1 MAP4K4 MTOR STX12 DLGAP4 ST7L CTCFL ZNF37A RBL1 NDUFA10 CPED1 UBN2 SLC25A37 ARHGAP11B ETF1 PEX26
TBL1X PROC TNRC6A PI4KA PRICKLE1 UBE2S XYLB FHIT WNK1 FBXO11 HS2ST1 RNF115 USP40 LYRM4 RNF38 PIAS1 GPC5 TAF1B RABEP1 XPO1 DCAF7 LYPLAL1 GTF2IRD1 PSMD4 FAM193A
TYW1B CD3D WWOX NF1 FAM13A DCT ZDHHC17 NBEAL1 PTPRA LRBA TUBB4B MPZL1 RANBP9 CDH12 ZFYVE28 MAN1A1 PKIB RHCE THRB SINHCAF ACER3 HDAC8 PIEZO1 PRKRIP1 LTN1
SLC35D4 CHD9 SYVN1 MAP3K20 ZEB2 TMEM242 LOC112694756 INO80 MSH6 L3MBTL1 HMGXB4 LYPLA1 VWDE PEX14 NUP160 PICALM SIK3 RPS8 CCAR1 RBBP6 RCC2 SLC6A8 MTREX HNRNPR TLK1
MPRIP ABCC4 DOCK8 DLG1 TMEM168 CUL1 TM9SF3 TAOK3 HSPH1 NCOA6 LDAH CHML CD2AP SLC25A26 AZIN2 SLC38A1 CTPS2 SFPQ DNAJA1 CALR ACD ZMYND8 ETFDH MGRN1 EXOC4
RPL32 NCAM2 ACVR2B KIF2A WWP1 DMTF1 TCF12 ASXL2 GTF2H1 NEDD4 FMN1 PPP4R1 CSNK1A1 TTL ZNF280D MFSD12 CSNK2A2 TGFB1 STX18 WARS1 DIS3L2 SMU1 MAML2 COA7 GUSB
MORC3 SRGN KIF13A HEATR5A GLO1 BLVRB MLLT10 MCM3AP ESRRB VPS45 IGSF1 STRN3 INTS6L CHD6 ATE1 PAN3 MIPOL1 KDM5B FBXL13 RHEB SHOC2 DARS1 GCLC ABCC1 SUCLG1
RAB1A PDIA4 ARID3A VEGFA FLNA ZC3H14 SKIC3 IGF2BP1 LTBP1 INSIG1 VPS41 RPRD2 STAM2 BCR DYNC2I1 STRN SMARCC2 BRWD3 NMT2 GPATCH8 DNMT1 ZMYM1 PIK3CB MRE11 BRD3
NFATC2IP RHAG SNX9 TRAK2 IRF2BPL PXDN RCOR3 SERTAD2 COG5 RBFOX2 SEC24A SLC25A42 SLCO2B1 LONP1 FBXO17 ELAPOR2 VAMP2 PKP4 VAPA TONSL TXNRD2 LRRFIP2 SEC63 JAK2 PTH2R
EIF2A RPS6KC1 CNST SEPTIN6 TMEM63A UBE4B SSH2 PLIN2 TRPS1 PRKCA PLOD3 SETD5 SERPINB1 FOXP1 NUMA1 LMBR1 PSME3IP1 SREBF2 PHGDH BACH2 LRRC40 CENPU EHBP1 ADGRB3 TMEM184C
SGMS1 NFIA PNISR CTSD ADAMTS3 LIMD1 BLTP1 SND1 MBOAT2 ARIH1 PTBP3 CDK6 SELENOF RPL23A ANKRD17 RBM39 SUPT3H DSCAM SLC2A3 ZMYM4 NUDC RAD51B SERPINB6 PMEPA1 LMAN1
PIP4K2A CDC42SE2 HECTD1 YES1 SPTA1 RPS6 GFPT1 SCN9A ATP11A PTTG1IP SAP130 ACTR1A CLEC16A RFX2 CUL5 TCF19 WDSUB1 MIA3 WDR12 ABCF2 CMSS1 DICER1 ATP11B ZBTB20 ACVR1
EVI5 FUBP1 ZDHHC14 UIMC1 RSU1 MARCHF3 ARID1A STEAP1B TMEM116 ZNF407 PAXIP1 RNF111 CKAP2L ZFPM2 ASCC1 MACF1 TFPI GAPDH TTC1 PSMD1 RBMX STK24 PRKCB PRAME ARID1B
TANK TMEM165 KLHDC10 SRPK2 GAD1 MACO1 RERE CMTM4 RSL1D1 TARS1 EIF3A NETO2 ANKIB1 TMEM123 TMEM192 RBM23 SDCCAG8 SQSTM1 BAZ1B TNIK H3C4 CCND3 LATS1 SUZ12

Down-regulated or lower (497):
ABCA3, ABCC5, ABHD2, ACACA, ACBD6, ACSL4, ADARB1, ADGRV1, AGFG1, AGO2, AGPS, AHNAK, ALDH1A2, ANAPC5, ANK1, ANKRD13C, ANKS1A, ANXA2, AP2A1, AP2B1, AP3B1, AP3D1, APOE, APTX, ARF4,
ARHGAP18, ARHGAP21, ARHGEF11, ARHGEF2, ARRB1, ATF5, ATF6, ATP1A4, ATP2A2, ATP2B1, ATP6V0A2, ATXN2, AURKA, AURKAIP1, BCAP31, BCL2L1, BICD1, BIRC6, BLTP2, BRAF, BRCA1, BRCA2, BRI3BP, BRWD1, BUD23,
BZW2, CAB39, CALN1, CALU, CAMKMT, CAPRIN1, CAPZB, CASS4, CBFA2T3, CBL, CCDC47, CCNI, CCT5, CD44, CDC42BPA, CDK12, CDK13, CDK19, CDK8, CDKAL1, CDR2, CELF1, CENPE, CENPF, CEP192,
CEP295, CEP85, CEP95, CERT1, CFAP161, CFDP1, CHCHD3, CHD7, CHPT1, CHST11, CLASP1, CLIC4, CLIP2, CLSTN1, CLTC, COA1, COMMD10, COP1, COTL1, CREBBP, CRK, CRPPA, CSDE1, CSPP1, CTDSPL2,
CTNNA1, CUL2, CYRIB, DBF4B, DBT, DCP1A, DDX56, DENND1A, DERL1, DGCR2, DHX15, DHX57, DIAPH1, DIAPH3, DIP2A, DIP2B, DLGAP3, DNM2, DOCK11, DOCK2, DPEP2, DPP8, DTNBP1, EDARADD, EEFSEC,
EIF2AK1, EIF2B3, EIF2S1, EIF2S3, EIF3D, EIF3I, EIF4E, EIF4G1, EIF4G3, ELOF1, ELOVL5, ENO1, EPC1, EPS15, EVL, EYA3, FAM120B, FAM222B, FANCC, FASTKD1, FBXL17, FBXW8, FDFT1, FDPS, FGD6,
FGF13, FKBP15, FLNC, FNDC3B, FNIP2, FOXK2, FOXO3, FUBP3, G3BP1, GABBR1, GABPB1, GALNT15, GALNT2, GAN, GANAB, GAPVD1, GATA1, GATAD2A, GBE1, GCLM, GFM1, GGA2, GMDS, GMPS, GNA12,
GNA13, GNPDA1, GOLGA4, GPATCH4, GPBP1L1, GPR137, GRAP2, GRIN2D, GSE1, GSK3B, GSPT1, GTF2E2, GTF2I, GTF3C2, H2BC15, HAUS6, HBG1, HBG2, HDAC7, HEATR1, HECTD4, HIPK2, HLCS, HMGA1, HNRNPF,
HNRNPU, HOMER1, HP1BP3, HSP90B1, HSPA9, ICE1, IGF2BP3, IMMP2L, IMMT, IPO7, ITCH, ITFG2, ITPR1, JMJD1C, KAT6A, KCTD3, KDELR1, KDM2A, KHDC1, KHDC4, KIDINS220, KIF14, KIF20B, KLHL22, KNOP1,
KPNA4, KRI1, KRT8, LAMP2, LARP1, LARP1B, LBR, LCOR, LDLR, LEMD3, LIN9, LMNA, LONP2, LPCAT3, LRCH3, LRPPRC, LRRFIP1, LSG1, MAN1A2, MAPK1, MAPK14, MARCHF6, MARK3, MBD4, MCM4,
MCU, MDM4, MDN1, METAP1, MFSD11, MIB1, MKLN1, MLEC, MLXIP, MOB3B, MRTFA, MSH2, MSI2, MSL2, MTA3, MTG2, MTRFR, MVD, MYB, MYLIP, MYO18A, MYO1D, NASP, NBAS, NCALD,
NDUFAF6, NFE2, NLK, NMU, NOP58, NPAT, NT5DC3, NUCB1, NUFIP2, NUMB, NUP155, NUP214, NVL, ORC3, ORC4, OXCT1, P2RX1, PA2G4, PAIP2, PAPSS1, PARK7, PARPBP, PCCA, PCMT1, PCMTD1,
PDCD11, PDE3B, PDPR, PHLPP1, PIGL, PIP5K1B, PLCD1, PLEC, PLEKHA5, PLEKHB2, PPIB, PPP1R12A, PPP2R2A, PPTC7, PRKAA1, PRKCSH, PRMT3, PRPF40A, PRR14L, PRRC2C, PSMA5, PSMB1, PSMB2, PSMD14, PSME4,
PTEN, PTGES3, PTK2, PTMA, PTPN12, PTPN7, PUM2, QRICH1, RAB11FIP1, RAB7A, RABGAP1, RABGAP1L, RAD21, RALY, RAP1A, RAPGEF2, RASSF3, RAVER1, RBM15, RBM3, RBM6, RC3H2, RCC1, REV1, REV3L,
RFC2, RHOT1, RICTOR, RIPOR3, RMND1, RNF149, RNF157, RNF168, RNF216, RO60, RORA, RPL10A, RPL18, RPL22, RPL27A, RPL29, RPL30, RPLP2, RPS12, RPS16, RPS18, RPS2, RPS24, RRAS2, RRM1,
RUSC2, RUVBL2, SACK1A, SCAND3, SCAP, SCARB1, SCFD2, SEC31A, SENP5, SEPTIN11, SERINC5, SETD2, SF3B3, SFMBT2, SFXN5, SH3D19, SIL1, SIRT2, SLC20A2, SLC23A1, SLC25A1, SLC25A13, SLC25A21, SLC5A3, SMCHD1,
SMG6, SMYD3, SNAP29, SNRNP200, SNX29, SOD1, SON, SOX6, SPPL3, SQLE, SRMS, SRRM1, SSBP3, SSBP4, SSR1, ST6GAL1, STIL, SUGP2, SUPT6H, SWI5, SYMPK, SYNCRIP, TAF15, TAF1D, TAF4B,
TAOK1, TASP1, TBC1D23, TBC1D5, TFDP2, TIMM17A, TIMP1, TLK2, TMBIM6, TMEM135, TMEM50A, TMSB10, TNPO2, TNPO3, TOP6BL, TP53BP1, TPM4, TPST2, TRA2B, TRAP1, TRIM24, TRPC4AP, TRPM7, TSC1, TSC22D2,
TTC17, TTC28, TUBB, TUBD1, UBA2, UBE2D2, UBE2G1, UBE2G2, UBE2J2, UBE2L3, UBE2O, UBE2R2, UBE3C, UBP1, UBR1, UBR2, UBXN2A, UCHL5, USP32, USP34, VIRMA, VKORC1L1, VOPP1, VPS35, WDFY2,
XPO4, XPO5, XPR1, XRN1, YWHAB, ZBTB11, ZC3H13, ZC3H18, ZC3H7A, ZC3HAV1, ZCCHC8, ZDHHC3, ZKSCAN1, ZNF146, ZNF280B, ZNF282, ZNF292, ZNF367, ZNF398, ZNF655, ZNRF3, ZRANB2
